Gene list: CPC006 SW620 6H-akti-1/2-9.1
Species: Homo sapiens
Database: Enrichr library LINCS L1000 Chem Pert
Set type: genes differentially expressed after treatment with a drug or compound
Resource: https://clue.io/

Up-regulated or higher (89):
COG7, NUDT18, CSK, MTMR1, ZNRF4, RTN3, FGFR4, KCNK15, CHRDL1, PKP3, HAVCR1, TIMP3, PGGT1B, HSPG2, LRPAP1, TSKU, ABHD6, TCP10L3, IPO9, CXCR4, COPS7B, IGF1R, MELK, IQGAP1, IL16,
BTN3A3, DUSP7, ZP2, ITGB1BP1, NOTCH1, FCHO1, GJD2, PLPBP, HK1, ZNF839, HUS1, ULK2, TAX1BP1, GOLGA1, ARHGAP28, ANXA2P2, GBE1, ZNF93, AGER, NRP2, XK, ZRSR2, GABBR2, NAXD, ANXA2P1,
DYRK1B, OAT, PDE6G, FERMT2, ARSD, DUSP6, ABCB6, IMPDH1, CDH3, PAN2, CD8B, KDM5B, ATP1B1, TOX, CTSE, LMX1B, IKZF1, ARHGEF18, EI24, FZR1, PRPF18, ASB4, KLF9, PLA2G2E, CACNA1G,
HTR3A, PATJ, NSUN6, DNAH3, ADRA1A, CBFA2T2, IPPK, ITGA4, BCAP29, MRPS16, DSG2, DUT, KLHL27, KNG1

Down-regulated or lower (62):
HNRNPL, DRD1, ADAMTS7, ASGR2, GP2, F11R, SPAG7, CAV1, CEACAM5, ARHGAP25, IFT81, ZNF91, ABCA2, AGRN, GOLGB1, CACNA1I, APEH, BTC, CD84, GOLPH3L, PSMG1, ATXN7L1, BMP1, HLF, NALF2,
ARL2BP, GINS1, HEG1, CLN3, SMG7-AS1, CD24, ATP2C1, DYNC2LI1, DCAF7, ARHGAP35, DYRK1B, PRKACA, GATA3, ARF1, CLDN7, SPX, ASAP3, CMA1, CLDN14, CD81, IKBKB, AQP4, MAP3K4, TES, HLA-DRA,
DOK2, ART3, ABCF3, CYB561D2, CACNB1, KYAT3, DHX29, CDHR1, FAM163A, AVEN, DHRS2, HPRT1
